Organism: Homo sapiens
Source: Enrichr library RNAseq Automatic GEO Signatures Human
Set type: genes differentially expressed between conditions of a GEO RNA-seq study

Up-regulated or higher (250):
ABTB2, ADA2, ADAMTS1, ADAMTS7, ADGRE1, ADGRG3, ADGRG5, ADGRL3, ADTRP, AGT, ALAS1, ALS2, AMPD3, ANKRD33B, ANTXR2, ANXA8L1, APOC2, APOC4-APOC2, ARSA, ATP8B4, AZU1, BCAP29, BCL2A1, BHLHE41, BMP2,
BMP8B, BMX, BP-21264C1.1, BPI, C11orf21, C3AR1, CADM1, CCL5, CCNA1, CCR8, CD38, CD44, CD46, CD55, CD59, CD68, CD70, CD82, CDH24, CDKN1A, CEBPE, CES1, CHI3L1, CHPF, CHST12,
CILP2, CKAP4, CORO2A, CPQ, CR1, CRELD2, CRIM1, CTBS, CTSD, CYP1B1, CYP4F3, DACH1, DCUN1D3, DEFA4, DEFB1, DENND1B, DHRS9, DNAJC3, DUSP2, DYSF, EGR1, EMB, ENPP3, ENTPD7, EPX,
ETV4, EXT2, FAM163A, FAP, FCAR, FEZ1, FGD4, FGFR1, FOXA1, FRMD3, FUCA1, G6PD, GADD45A, GATA2, GDF11, GNLY, GPR174, GZMA, HBEGF, HDC, HGF, HIC2, HIPK2, HOMER3, HRH4,
HS6ST1, HSH2D, HSPA1B, IFT57, IKZF2, IL33R, INHBA, IRX6, ITGA9, ITGAM, JUP, KCNA3, KIAA1755, KIZ, LCP2, LPAR5, LPCAT2, LPL, LRP10, LTBP1, MAN1B1, MARCHF2, MCU, MERTK, MPP7,
MRC2, MSRB3, MT1G, MT1H, MTSS2, MYO1G, NCF1, NCF1C, NOMO1, NOMO2, NT5E, NTNG2, NUCB2, NXF3, OMA1, ORAI2, ORM1, ORM2, OSBPL5, PAQR9, PARP10, PCOLCE2, PDE4B, PDIA4, PEX5L,
PIK3R5, PIK3R6, PLEKHF2, PLEKHG4, PLK2, PLPP1, PLXNA2, PLXNB1, PPP1R27, PRG2, PRKCB, PRSS12, PTAFR, PTGDR2, PTH2R, QSOX1, RAB37, RAB5B, RAB7B, RASGRP3, RET, RFLNB, RGPD1, RHEX, RHOXF1P1,
RHOXF1P2, RNASE2, RNASE3, RP11-599B13.6, RP11-872D17.8, RP11-887P2.3, RXFP1, RXFP2, SCN9A, SCPEP1, SCUBE1, SDC2, SEC24D, SEMA7A, SEPTIN5, SERINC2, SERPINB10, SESN3, SLAMF7, SLC22A31, SLC24A3, SLC25A24, SLC26A8, SLC35F1, SLC40A1,
SLC6A12, SLC6A13, SLC75A1, SLC7A11, SLCO4C1, SPNS2, SPRY2, SRGN, ST8SIA4, STAR, SUCNR1, SUCO, SUOX, SYNPO2, SYTL1, TACSTD2, TBX3, TCN1, TDRD7, TEC, TENT5A, TM7SF3, TMTC2, TNF, TNFAIP3,
TNFAIP6, TNIK, TRAC, TRAF3, TRDC, TRGC2, TRHDE, TRIM16, TSLP, TSPAN14, TSPAN2, TVP23C, TVP23C-CDRT4, TYROBP, U82695.5, UBASH3B, UGT1A6, UNC13D, VAV3, VIT, WDR49, ZBTB16, ZEB1, ZFP92, ZMAT3

Down-regulated or lower (250):
TNN, TNFSF13B, FAM81A, RBM47, USP41P, AOX2P, PLIN2, ARHGAP25, KIAA0040, TFAP2C, ABLIM3, HMGCS1, HSD17B7, DTX4, SCML1, ADM2, CCNG2, P2RX7, SNCA, MTMR11, MAGEF1, CLIP2, ZBED3, GRAP2, TDRKH,
CMKLR1, TUBA1A, NLRP1, GLIPR1, APOL6, HLA-DMA, PMP22, RGS1, OLFML3, IRAK2, CMTM3, SLC2A5, EVI2A, MYH6, GLI3, APOBEC3B, APLN, HNMT, CD53, CHST2, GPR141, CCN3, SGCB, PHC1, ACP3,
HSPA7, TMEM97, KCNK13, VAT1L, PTK2, TBC1D4, ARRDC4, LILRA1, ZNF488, BNIP3L, NFIL3, E2F1, SORBS3, SRD5A1, HAVCR2, ANXA2, SCIN, CD180, SMAD3, IL10RA, SESN2, SLC2A3, ARHGAP30, ABHD15, CHN2,
MARK1, KLF6, CTDSPL, TDRD9, GIMAP6, SLC7A7, MICAL2, EMP2, PFKFB4, ME1, ILDR2, LDLRAD4, CSF1R, CCL3L3, RPS6KA2, ARHGEF10L, GNA12, HLA-DRB3, CX3CR1, MAML2, RTKN2, TXNIP, DPYSL2, FYN, GSG1,
TSC22D3, PSMC3IP, RP11-15J10.1, PLEKHO1, CAPN2, TIAM1, DRC10, NIBAN2, MTCO1P12, ELOVL6, RAB6B, STARD13, CHAC1, PTPN14, SIRPB2, BNIP3, LILRB1, TMEM52B, MCUB, PXN, OSM, HLA-DPB1, HS3ST1, CIITA, JAML,
RCN1, TSPAN7, EMP1, MPP2, PAQR8, TMEM71, IL7R, SPOCK2, DDAH1, CEACAM4, CAPN6, ABI3, APOBEC3G, KIF3C, CCR2, GCH1, HLA-DMB, COLQ, DUSP10, PCED1B, LPIN1, ECM1, RPL9P25, ACSS2, KRT80,
RAPGEF4, PRH1-PRR4, COL15A1, VEGFA, DRC8, CYTIP, STS, FSTL1, STC2, C1orf115, FGL2, MARCO, GPR12, CD74, ALDOC, H1-0, GPR162, SH3PXD2B, GBGT1, CHST4, IFI16, OSBPL11, PSTPIP1, CD14, GJA1,
TBC1D30, MPZL1, AOX1, IL1RN, TBC1D9, SPECC1, PKIB, FADS1, TCEAL8, PIM1, ENO2, CD300A, SNAI2, GAS7, IGFBP4, ACAT2, GNG2, LHFPL6, LAMB3, GPR183, F13A1, TMEM268, LPXN, KCNG1, PFKM,
AKAP7, ICAM4, DAB2, NUDT5, TWIST2, TMT1A, VASH1, DDIT4, RNF182, CD300C, CAMK2B, TSPAN13, SLC2A12, HLA-DRB1, SEPTIN9, HLA-DRA, KCNA5, SPP1, SNX20, ASPH, RNASE1, CNN3, PNMA6A, PPARD, CHRNA5,
KLF4, SEMA4A, CLMN, MILR1, TLR7, RAP1GAP2, NRP1, EPDR1, SMO, IGSF3, ATP1B1, ANTXR1, ASGR2, TRPS1, RIN2, MPEG1, CTH, TMEM243, UGT3A2, CYP2S1, MAP3K3, ACOX2, C12orf75, RMI2, NLRC4

Set: Rational Cooperating Layers Yields GSE89521 1
Study: GSE89521
